# hnf4a 21852396 wao9 lof human gpl570 gds3926

Organism: Homo sapiens
Source: Enrichr library TF-LOF Expression from GEO
Set type: genes differentially expressed after knockdown, knockout, mutation or overexpression of the named gene
Resource: http://www.ncbi.nlm.nih.gov/geo/

Up-regulated or higher (683):
R25153, HSPBP1, RBM4, PCDHA1, CSF1, LOC550643, AK022980, CDHR1, ALG13, CCDC13, TMEM17, AV723260, SLC39A6, GART, NCOA5, BC043512, TBC1D2B, LANCL2, BNC1, AI678088, CBLB, MALAT1, CIMAP1B, HECTD2, REV1,
DYNC1LI2, DERL2, FERRY3, MED21, TNPO1, PCDHB14, FBXL18, LOC158402, BC006262, RXYLT1, RHOQ, ZNF814, THBS1, BCL7B, UQCRB, CDC16, ACTRT3, HOXA11, FAM110B, GPX2, ISM1, FLJ13224, ZC2HC1A, 236969_AT, ZMAT3,
PCDHB10, GRINA, MUC17, CYRIA, AI919519, AI686890, SRGAP2, MSTO2P, OSER1, APPBP2, 243788_AT, REXO2, BE843544, AA932692, CD46, PHF19, OSMR, RASSF3, LEPROT, NEK8, ANGPTL7, ATP9B, CNTLN, LMCD1, CD59,
IFIH1, CACNA1C, UBE2Z, RNF217, DNAJC30, SRSF8, AW590853, COMT, LOC100505876, BG499974, IL1R1, RING1, OTULINL, LALBA, SYNPO2, PMF1, OR2A9P, RBM14, SEMA3A, R63578, WHAMMP2, RSPH3, SMPD1, TWIST1, COL6A6,
AI668706, GTPBP10, AW876066, GNA12, SCAF11, AIM2, DNAJC1, STAT6, AU147986, DNAJA1, XKR6, MUC1, AK022219, SRSF6, SRSF11, CC2D2B, CCDC80, CNP, N39314, FXYD5, AL137635, STAT2, STIM2, UHMK1, SLC27A6,
RRAGB, CLMN, CERCAM, FAM111A, GRWD1, COG8, DNLZ, ZBTB47, AW168154, CCDC32, DPY19L4, BDKRB1, IFIT5, TTPAL, BC036238, TEX261, PRAC2, CUX1, SLC25A28, SEMA3F, IFNAR1, COPS8, TARS3, LAMTOR3, GRN,
SZRD1, SLC25A46, TMEM50A, P2RY2, SDCCAG8, EIF5B, PSMB10, N79601, GTF2H1, RBFA, FBXL3, LIMA1, STRA6, ODF2L, UTP4, ITPRIPL2, CSNK1G2, FAM89A, ARIH2, GUCY1A1, SLC39A13, NSFL1C, TTLL11, NKD1, NICN1,
PNO1, LOC283278, TMEM222, 1570594_AT, GAS2L1, RAB27B, LAS1L, 214353_AT, PWP1, TMEM260, FSTL3, CEMIP, SERINC3, ODAPH, SUZ12, AI950302, RGCC, ITGA11, ST3GAL3, 220572_AT, BCLAF1, MTMR1, MAP1B, NDUFS1, LOC100510377,
DDX60L, SLITRK6, KLHDC10, AI927941, CD38, ZBTB38, TLCD3A, N66727, BROX, FAM171B, DUBR, NSG1, ABHD2, MRPL43, TRIM16L, SLC2A8, ADAT3, RBM45, AI209129, PPP3R1, CRNKL1, SNAPC3, UQCR10, API5, PHYKPL,
TM2D1, YTHDC2, GSN, C2orf42, WDR45, ENDOD1, RRAGC, RABEP1, WNT9A, ENY2, HFE, PADI3, ARL10, TRIM2, COXFA4L3, HELQ, NIPAL2, MOSPD2, PDE4DIP, R01220, LEF1-AS1, EMILIN2, MBLAC1, SMARCE1, TBC1D15,
NFAT5, BC034615, P2RY6, PURA, NAGK, WDR1, MYO10, MAP9, SCARA5, ALPK1, LOC100505875, TIMM22, TMX1, PLD1, SMCHD1, CHURC1, ATXN1, FLJ41455, H2BC21, AF038171, IFITM1, FGFR1OP2, EMP2, SLF2, NSD3,
EFR3A, TRIM69, ZNF688, MPZL1, TNNT2, SOX5P1, UTP23, LATS2, AA922154, CDC42BPA, NFKBIZ, N54506, BC043576, GADD45B, KRIT1, PLPP3, POGLUT1, CYP2D6, TRIOBP, SFPQ, LARP4B, UBE2L6, AL512745, HGSNAT, SCIN,
SEPTIN6, PSPC1, DNAAF9, ZNF235, ST7L, AW130519, HERC6, PPP3CB, AA722627, RRP15, PSMA5, SAMD4A, MEF2A, HIF3A, VNN1, KCTD15, SNX25, TMEM198B, SOCS1, AL041224, MFSD1, CCDC8, AI810266, PRKACB, ZNF345,
SAMD5, DAZAP2, UBE3A, SLC6A15, ADCY1, TCEAL1, BF439675, IGHD, TCTA, TMEM33, UBE2B, IRF9, CKLF, VPS53, AA521136, TMEM106B, AA053967, AKR1B1, CACUL1, MEIS2, CTDSPL, MRPS14, RASSF1, AK9, ZNF45,
MMP16, CD47, 207572_AT, AW874669, TLR3, KIAA1217, LINC00626, AF083130, SH3KBP1, AI290475, NDST3, NME7, PSMB8, LRP10, ZNF451, RFLNB, MPHOSPH8, AI653673, PDP1, MAP3K1, H2BC5, AW962705, RAB20, IP6K3, SLC30A8,
MRPL20, UST, H3C1, LUC7L3, MFSD8, ABCB8, PLD3, AGR3, COG7, ERAP1, BE222041, SLC30A4, 216565_X_AT, CD9, N4BP1, MED18, RAB12, MOB1A, CYCS, SRSF2, AW028622, ACVR2A, MIR1915HG, PSENEN, SMAD4,
BCCIP, FSIP2, SEMA4C, AP4B1, YY2, DYRK3, METTL25, PIGM, H2BC8, LOC154761, F8A3, SEPTIN2, AI624156, NIN, KCP, AV661977, LTAP1, BC027347, PTPA, FOXP2, SEL1L, RHOU, ALCAM, KAT5, HPSE,
AW137997, SLC60A2, LOC100287017, RIOX2, NRSN2, ITPR2, NEK1, XPO7, ATF7, KRT6A, STAT3, NRK, CEP164, XIAP, TRIP11, GALNS, TBCB, CDC42EP3, LOC100506621, RBM12, EEA1, AW963995, MAT2A, BTBD19, DEDD,
TCF25, ARMC9, ARL6IP5, NFX1, 237097_AT, GDAP1, CARINH, AI819387, USP16, AK022839, AF085953, GPR61, UEVLD, SLC35E3, BLVRB, PRDM11, MTG1, 231244_AT, MUL1, 238629_X_AT, R69245, LYRM2, C1orf216, PRR30, MIR503HG,
AL713704, LOC100506014, PDE6H, NUP98, BF510413, WDR73, NIP7, FAM111B, FCF1, AI431345, GIGYF2, TSC22D1, 244003_AT, AI693516, RSU1, MOCOS, AA928542, PIK3C3, TMCC3, PHTF2, PLPP1, TENT5A, IFITM3, SP110, MON2,
ITGB6, RBM4B, MYNN, MSL1, LOC100133130, BC037537, CDH8, AL157439, SERHL2, PSMG4, BG292251, AJ011601, NXPE3, DDX17, MSRB2, NASP, AP4S1, AF085988, SPCS3, TAT, LDLR, ERAP2, RORA, SLC44A3, GPR63,
BE147896, LONP2, HNMT, FHAD1, TCEAL4, MOSMO, LOC100506661, MAK, LOC100507463, AA322245, BM873997, YJU2, PCBP2, IBA57, SNAPIN, AF085892, PKD2, MBD2, BYSL, AP1S1, JAK1, RBM39, AK022022, AW295235, SMPDL3A,
SOCS3, AA588092, TGS1, TNS1, LINC00342, EFHC2, ZNF502, GLYR1, SNAP25, ARFGEF2, APOL6, ATL3, AI698076, 233027_AT, NOL7, LTV1, VGLL3, SEC22C, AK022464, PPM1D, TRMT5, TMEM208, HTR2B, R38091, CHD9,
AK021989, EIF2AK1, BC036598, RAB31, T67467, NOL9, AV762916, NUB1, C8orf82, NMI, AU145723, MAT2B, H3C6, MIEN1, PTH1R, UTP14A, RRAGA, ZNF655, BTN3A1, B3GNT2, KIFC1, AI559696, NCOA1, CATSPERZ, CRK,
BF961733, PKNOX1, AK092055, THY1, PAFAH1B1, ARHGDIA, PM20D2, TLR6, PDLIM3, LTN1, ZNF784, TMEM168, 237849_AT, WASL, CNTNAP3, STK17B, AXIN2, MATN2, MYC, DNAL1, SEC62, MEX3C, ZNF85, MCL1, ANKH,
PSD4, ISCU, GBP3, NSAP11, BTRC, 217604_AT, FLCN, SP100, HOXB-AS3, IL1R2, PCDHGA3, LNPEP, CPLX3, ZBTB1, AK026789, AI074450, UNC50, MAX, ZNF37BP, DSEL, SOS1, ORAI2, AMMECR1, SP2, LOC100505862,
SARNP, COL3A1, NAP1L3, XAF1, POU2F2, TTC5, AY010114, LMNA, 229479_AT, LINC00051, CXCL12, AMOTL1, MBOAT2, HECA, AI703052, SLC5A3, RNF149, POLR1C, BC017739, TAP2, RNF145, TRADD, FAM13B, PARP9, PCBP1-AS1,
226827_AT, CBX6, NRP1, BC037977, ATXN7L3, HOXA13, COMMD9, SRSF3

Down-regulated or lower (580):
207755_AT, 214116_AT, 216380_X_AT, 228682_AT, 230917_AT, 234385_AT, 235947_AT, 236389_X_AT, 240823_AT, 240909_AT, 243850_AT, 244195_AT, AA026390, AA496222, AA520998, AA523939, AA639753, AA745978, AA757273, AA778565, AA781404, AA805681, AARS1, ABCA6, ABCC2,
ABCC6, ABCC6P1, ABHD6, ACAD11, ACD, ACOT13, ACVR1B, ADA2, ADAMTS20, ADGRF5, AF017338, AF086048, AF086294, AF090884, AF147386, AI023795, AI253196, AI591038, AI697792, AI760776, AI820650, AI829721, AI910590, AI916890, AK024580,
AK027253, AK055254, AK058061, AK094343, AK094657, AKAP1, AKAP19, AL041299, AL137617, AL162006, AL162033, AL359566, AL523099, AL833691, ALDH1A1, ALDH5A1, ALDH6A1, ALK, ALPK3, ALPL, AMD1, AMN, ANAPC1, AOX1, AP1B1,
APOA1, APOA2, APOC1, APOE, ARL6IP4, ARSL, ASZ1, ATP11A, ATP1A1, ATXN7L1, AU148200, AUNIP, AV649908, AV700165, AW135616, AW138143, AW204095, AW205381, AW206286, AW444620, AW448981, AW612185, B4GALT1, B4GALT4, B4GALT6,
BC013933, BC014056, BC019904, BC026113, BC034605, BC035328, BC036345, BC040329, BC041341, BC041920, BDH1, BE502947, BE672659, BEX1, BF432855, BF515913, BF906891, BF969544, BHMT, BKGD, BLTP3A, BLTP3B, BMP2, BU679314, C10orf62,
C2CD2L, C2orf69, C4orf46, C5orf22, C6orf141, C6orf58, CACNA1G, CACNA1G-AS1, CAMK2D, CAMK2N1, CARTPT, CASK, CASP10, CCDC93, CCL17, CCNB1IP1, CCNY, CD34, CDH4, CDIP1, CDK2, CDKL3, CDX2, CENPA, CFAP91,
CFB, CHDH, CHST13, CIMAP3, CKB, CLCA4, CLEC2L, CNR1, CNTNAP4, COA1, COASY, COBL, COL18A1, COPS9, CORT, COX11, CP, CPN1, CRB3, CRYBG1, CSMD2, CSPG4P5, CSRP1, CTNNA3, CXXC4,
CYP4X1, CYSTM1, CYYR1, DAZ4, DCX, DDC, DDHD2, DDX41, DELE1, DENND1C, DENND2C, DEPDC7, DHRS11, DIP2A, DIPK1B, DLAT, DMD, DNAJC22, DNAJC4, DNALI1, DNASE1, DOCK6, DOT1L, DPEP1, DPYS,
DRAM2, DUSP16, E2F2, EAF1, EHF, EIF3L, EIF4EBP2, ELAVL4, EMC8, EMID1, EMX2, ENOPH1, EPHX2, EPOP, ERF, ERMP1, ERP44, ESRRG, ESYT3, FAHD2CP, FAM149B1, FAM171A1, FAM182A, FAM20A, FAM20C,
FARP1, FGFR3, FGFR4, FLJ32790, FLJ37035, FLVCR1-DT, FOLR1, FOXA2, FSTL4, FUT3, GABRA2, GAL3ST1, GALNT15, GATA5, GCH1, GIMAP1, GIPC2, GLI1, GLYCTK, GMDS, GNB1L, GOLM1, GOSR2, GPD1, GPR34,
GPT2, GRAMD1B, GSTZ1, GTPBP1, GTSE1, GUSB, GZMA, H09269, HBB, HEYL, HIBADH, HLA-DRB1, HLA-DRB4, HLA-DRB5, HNF1A, HNF1B, HPN, HS2ST1, HSPD1, ICA1, ICMT-DT, ID2, IGFBP6, IGHG1, IL17RB,
ING2, INSL3, IPO5, IQCC, ITGA7, ITLN1, IYD, JMJD1C-AS1, JPH3, KATNAL2, KCNJ16, KCNJ6, KCNQ1OT1, KIAA1958, KLHL14, KLHL23, KLHL7, KLK12, KLK15, KRTAP5-2, KRTCAP3, L2HGDH, LARGE-AS1, LDHAL6A, LINC00479,
LINC00667, LINC02076, LLGL2, LMO2, LOC100128840, LOC100506154, LOC100506380, LOC100506963, LOC100507005, LOC100509703, LOC100510175, LOC100510495, LOC100510519, LOC150577, LOC202781, LOC283112, LOC284395, LOC389906, LOC439938, LOC727924, LOC729162, LRRC27, LRRC46, LRRC75B, LRRFIP2,
LSM4, LTB, LY75, LZIC, MAP4K2, MAPK6, MAPKAPK2, MARCHF9, MARK4, MARVELD2, MBNL3, MC2R, MCUR1, MED12L, MFF, MFGE8, MGMT, MGST2, MIR7-3HG, MLEC, MMP15, MROH7, MRPS25, MSR1, MST1,
MST1L, MTHFD1L, MTSS1, MTTP, MYH3, MYT1, N58384, N62827, NAA30, NADK, NAP1L1, NCBP2, NCBP2AS2, NETO1, NFS1, NIPSNAP1, NIT2, NLRP3, NMUR1, NR2F6, NR6A1, NRG2, NSUN7, NT5E, NTAQ1,
NUDT6, NUP210, NUSAP1, OFCC1, OR2L1P, OSBP2, PABPC1, PAGE4, PALM3, PAPOLA, PCAT6, PCBD1, PCK1, PCK2, PDK1, PDK3, PDZD8, PECAM1, PEX5L, PGBD5, PHF10, PHF24, PIERCE1, PIGL, PIGZ,
PIK3CB, PITHD1, PLA2G12B, PLA2G7, PLCG2, PLCZ1, PLEKHB1, POLR1F, POLRMT, POMC, POPDC3, POU2AF1, POU2AF3, PPID, PPIL6, PPP1R1A, PPP1R37, PPP5D1P, PPP6R2, PRAM1, PRDM16, PRKAG2-AS1, PROZ, PRR13, PRR18,
PRXL2A, PSMA8, PSTPIP1, PTCH1, PTGR1, PTPMT1, PXYLP1, R16907, RAB11FIP4, RAB3A, RAB3B, RAB4A, RAD23B, RALGPS1, RAPGEF5, RASA4, RASGRP2, RBAKDN, RBCK1, RDM1, RFFL, RGN, RGS3, RMND1, RNF114,
RNF135, RNF41, RPL18, RPL22, RPL3, RPL37, RPL8, RPRD1A, RRAS2, RSU1P2, RUNX1, S100A14, S100A6, S1PR3, SACK1F, SARDH, SAT1, SCARA3, SCRT1, SDK2, SELENOI, SEMA6B, SERPINA10, SERPINI1, SHCBP1L,
SHD, SHE, SHLD2, SLC17A1, SLC22A23, SLC25A23, SLC25A44, SLC25A45, SLC27A2, SLC2A12, SLC2A14, SLC2A3, SLC36A1, SLC37A4, SLC39A14, SLC39A5, SLC44A1, SLC5A9, SLC66A3, SLC9A1, SLCO2B1, SMCO4, SMIM19, SNAI3, SNHG29,
SNHG6, SNTB1, SNX5, SP8, SPATA12, SPATA17, SPATA2L, SPHK2, SPIRE1, SPX, SRP72, SSR1, ST3GAL6, STKLD1, SUCLG2, SUSD3, SVIP, TAF10, TAF12, TAF1D, TFCP2L1, TFDP2, THSD1P1, THYN1, TJP3,
TLCD4, TLE6, TLR7, TM6SF2, TM9SF4, TMBIM6, TMCC1, TMEM139, TMEM192, TMEM31, TMEM47, TNNI3, TOMM20, TOR1AIP2, TRAC, TRAP1, TRAPPC6A, TRIM37, TSPAN3, TSPAN6, TSPAN7, TTC7A, TTC9B, TUSC2, TXNDC12,
TXNRD3, TYRO3, UBE2D2, UBE2R2, UBTF, UGT2A2, UGT8, UMODL1, USH1C, VIL1, VSTM2L, VSTM4, W57613, W81110, WASHC1, WDR54, WIPF3, YARS1, YBX1, YY1, ZCRB1, ZDHHC3, ZEB1-AS1, ZFP36L2, ZNF204P,
ZNF408, ZNF747, ZNF792, ZNF91, ZPR1P1

Study: GDS3926
